CPC007 HA1E 6H-k784-3187-10.0
Homo sapiens, Enrichr library LINCS L1000 Chem Pert

Set type: genes differentially expressed after treatment with a drug or compound
Resource: https://clue.io/

Up-regulated or higher (160):
AAMDC AASS ABCA4 ACTG1 ADCY2 ADCYAP1 ADH5 ADRA2A AGL AGO2 AK2 ALDH3A1 ANXA2P1 AP2S1 APOE APOO AQP1 ARHGAP19 ARHGAP33 ARHGAP35 ARHGEF3 ARL4C ARL6IP1 ASRGL1 ATAD2
ATP11A ATP1A1 ATP5F1D AURKA BBX BCLAF1 BIRC2 BSPRY C5 CACNG4 CACNG5 CAPRIN1 CCDC22 CCL25 CCND1 CCR9 CCT8 CD44 CDH3 CEP76 CFH CHRNA9 CIZ1 CLTA COL1A1
CPD CRKL CRTC3 CTF1 DCAF11 DDB1 DDX4 DDX52 DERA DHRS12 DICER1 DMTN DTNA DUSP5 E2F2 ECD EDA EDDM3B EEF1A2 EHD2 EIF1AX ELAVL1 EN1 EPHA3 EPOR
ERG FBXL12 FERRY3 FLJ42627 FLNA FLT1 FOSL2 FOXRED2 GABRB3 GIT2 GNAI3 GPATCH1 GPR107 GPR22 GREM2 GRN GTF2H3 GUCY1B1 GYS1 GZMA HAVCR1 HCG4B HEMK1 HGD HIGD1B
HIGD2A HLF HNF4G HNRNPM HOMER2 HSD17B11 HSP90B1 HSPH1 IGHM ILK ITGB3 ITPR1 JPT2 KNL1 LAP3 MAP2K2 MAP4K5 MEIS3P1 MELK MPC2 MTMR7 NBR1 NCR3 NKAPD1 NOTCH1
NOX4 NR2F6 NREP NRL NTRK2 NUP62 NUSAP1 OTULINL PAX4 PHGDH PKP3 PLCE1 PNOC POU5F1P4 PPP1R9A PTK2B PTMA PTN REG1CP RHOV RNH1 SIRT3 SLC2A6 TAF4 TANK
TBC1D1 TLCD3A TRIM13 UBE2C UBE3B UTP14A VWA7 ZC3H7B ZNF148 ZNF586

Down-regulated or lower (96):
- JMJD6 (jumonji domain containing 6, arginine demethylase and lysine hydroxylase)
- CDC14B (cell division cycle 14B)
- APOC4 (apolipoprotein C4)
- PIK3R4 (phosphoinositide-3-kinase regulatory subunit 4)
- APMAP (adipocyte plasma membrane associated protein)
- BAD (BCL2 associated agonist of cell death)
- DKK3 (dickkopf Wnt signaling pathway inhibitor 3)
- AKTIP (AKT interacting protein)
- GPLD1 (glycosylphosphatidylinositol specific phospholipase D1)
- CPNE3 (copine 3)
- ENPP1 (ectonucleotide pyrophosphatase/phosphodiesterase 1)
- STAT5B (signal transducer and activator of transcription 5B)
- HEBP1 (heme binding protein 1)
- PLEKHH3 (pleckstrin homology, MyTH4 and FERM domain containing H3)
- TNFSF13 (TNF superfamily member 13)
- FGA (fibrinogen alpha chain)
- MAPKAPK2 (MAPK activated protein kinase 2)
- FUBP1 (far upstream element binding protein 1)
- RPN1 (ribophorin I)
- CTAG2 (cancer/testis antigen 2)
- ACOT7 (acyl-CoA thioesterase 7)
- HLA-DRA (major histocompatibility complex, class II, DR alpha)
- HESX1 (HESX homeobox 1)
- CLEC1B (C-type lectin domain family 1 member B)
- NOS2 (nitric oxide synthase 2)
- EIF2B1 (eukaryotic translation initiation factor 2B subunit alpha)
- ATP6V1D (ATPase H+ transporting V1 subunit D)
- POP4 (POP4 ribonuclease P/MRP subunit)
- KIR3DL1 (killer cell immunoglobulin like receptor, three Ig domains and long cytoplasmic tail 1)
- SLF2 (SMC5/6 complex localization factor 2)
- CTNND1 (catenin delta 1)
- CBR3 (carbonyl reductase 3)
- LPGAT1 (lysophosphatidylglycerol acyltransferase 1)
- BLOC1S1 (biogenesis of lysosomal organelles complex 1 subunit 1)
- ACAT1 (acetyl-CoA acetyltransferase 1)
- ZNF79 (zinc finger protein 79)
- CCL5 (C-C motif chemokine ligand 5)
- CPSF7 (cleavage and polyadenylation specific factor 7)
- AUP1 (AUP1 lipid droplet regulating VLDL assembly factor)
- CD8B (CD8 subunit beta)
- PSME2 (proteasome activator subunit 2)
- OXCT1 (3-oxoacid CoA-transferase 1)
- RECK (reversion inducing cysteine rich protein with kazal motifs)
- IL6ST (interleukin 6 cytokine family signal transducer)
- H2AC6 (H2A clustered histone 6)
- ZNHIT2 (zinc finger HIT-type containing 2)
- KCNK5 (potassium two pore domain channel subfamily K member 5)
- ALDOA (aldolase, fructose-bisphosphate A)
- BRCA2 (BRCA2 DNA repair associated)
- EYA2 (EYA transcriptional coactivator and phosphatase 2)
- ARID5B (AT-rich interaction domain 5B)
- ABCC3 (ATP binding cassette subfamily C member 3)
- ZNF783 (zinc finger protein 783)
- DEGS1 (delta 4-desaturase, sphingolipid 1)
- CTSE (cathepsin E)
- EGFR (epidermal growth factor receptor)
- GAD1 (glutamate decarboxylase 1)
- LSR (lipolysis stimulated lipoprotein receptor)
- ZNHIT3 (zinc finger HIT-type containing 3)
- PPIA (peptidylprolyl isomerase A)
- ARL1 (ARF like GTPase 1)
- HAND2 (heart and neural crest derivatives expressed 2)
- SIRAL2 (SIR2 antiphage like 2)
- CALM1 (calmodulin 1)
- COPB2 (coat protein complex I subunit beta 2)
- KAZN (kazrin, periplakin interacting protein)
- CBX8 (chromobox 8)
- EXOC2 (exocyst complex component 2)
- TMEM230 (transmembrane protein 230)
- ZNHIT6 (zinc finger HIT-type containing 6)
- PDE4DIP (phosphodiesterase 4D interacting protein)
- ASS1 (argininosuccinate synthase 1)
- FAM117A (family with sequence similarity 117 member A)
- CRKL (CRK like proto-oncogene, adaptor protein)
- TP53BP1 (tumor protein p53 binding protein 1)
- CNIH1 (cornichon family member 1)
- CMA1 (chymase 1)
- IKBKE (inhibitor of nuclear factor kappa B kinase subunit epsilon)
- ISL1 (ISL LIM homeobox 1)
- ASGR2 (asialoglycoprotein receptor 2)
- BBS4 (Bardet-Biedl syndrome 4)
- BCL6 (BCL6 transcription repressor)
- NUS1P3 (NUS1 pseudogene 3)
- WASF3 (WASP family member 3)
- ANKRD1 (ankyrin repeat domain 1)
- IL16 (interleukin 16)
- H2AC8 (H2A clustered histone 8)
- MAP4K4 (mitogen-activated protein kinase kinase kinase kinase 4)
- ZNF274 (zinc finger protein 274)
- CYP2C9 (cytochrome P450 family 2 subfamily C member 9)
- H2BC5 (H2B clustered histone 5)
- HROB (homologous recombination factor with OB-fold)
- CNOT4 (CCR4-NOT transcription complex subunit 4)
- ARHGAP25 (Rho GTPase activating protein 25)
- CPNE6 (copine 6)
- FHOD3 (formin homology 2 domain containing 3)
